Experiment: FOXP3 KNOCKIN MOUSE GSE2389 CREEDSID GENE 2950 UP
Species: Mus musculus (genes given as human orthologs)
Database: ChEA3 benchmark signatures
Content: genes that go up after a single transcription factor is knocked out, knocked down or overexpressed (GEO study)

Genes (304):
ABRACL ACOT9 ACTB ACTG1 ADSS2 ANP32B ANTKMT ARHGAP25 ARHGDIB ARL5A ARL6IP1 ARPC3 ASS1 ATP11B ATP5F1A ATP6V1D AVEN B2M BATF BIRC2 BIRC3 CAPG CAPN2 CAPZA1 CAPZA2
CASP8 CCNDBP1 CCR6 CCS CD2 CD27 CD3D CD48 CD5 CD6 CD83 CD96 CDC42SE2 CDIPT CHD3 CISH CLK1 CLPTM1L CNN2 CNTD1 COMMD4 CORO1A CORO1B CORO2A COX17
COX7A2L CRIP1 CRLF3 CST7 CTLA4 CTSE CTSS CXCR3 CYB5A CYBA CYFIP1 CYTIP DAZAP2 DDX5 DEK DENND5A DNAJC8 DNAJC9 DOCK2 DUSP1 DUSP4 ECM1 EDEM1 EEF1A1 EIF4E3
ELOVL5 ENO3 EPHX1 FAM107B FAM169BP FERMT3 FNTA FOS FOXP3 FRMD6 FYB1 GBP3 GBP6 GBP7 GDPD3 GIMAP3P GIMAP4 GIMAP7 GIMAP8 GLRX GLUD1 GNAI2 GPR83 GPX4 GSTA4
GVINP1 H2AZ1 HACD3 HAUS3 HCLS1 HDAC1 HECA HECTD1 HELZ2 HIF1A HINT1 HK1 HNRNPLL HOPX ICOS IFT80 IGFLR1 IKZF2 IL2RA IL2RG INPP4B IRF1 ISG20 ITGA6 ITGAE
ITGB2 ITGB7 ITIH5 ITM2B ITM2C IZUMO1R JPT1 JUNB KAT2B KLHL6 KLRG1 LAPTM5 LCLAT1 LCP1 LGALS1 LRIG1 LRP10 LRRC8C LSP1 LTB LY6E M6PR MAP1LC3B MCL1 MDFIC
MDH1 MDH2 MGST2 MKI67 MPPE1 MTMR9 MYL6 MYO1G NCF4 NDFIP1 NDUFA1 NDUFS1 NDUFV2 NFKB1 NFKBIA NGLY1 NIBAN1 NMI NRN1 NRP1 NSMCE1 NT5E OAZ1 OGA P2RY10
PAIP2 PARK7 PARP9 PFN1 PGRMC1 PIGQ PIM1 PKM PLAAT3 PLP2 PNP PPIA PPIB PPM1B PPM1M PPP1CA PRG4 PRKCH PRR13 PSENEN PSMC3 PTGER4 PTMA PTP4A2 PTPRC
PTPRCAP PYHIN1 RAB8B RABGAP1L RAC1 RAC2 RAP1B RBL2 RBM3 REEP5 REPS1 RETREG1 RGS1 RGS10 RHOH RILPL2 RPL27A RPLP1 RPS11 RPS15A RPS27A RPS29 RPS6KA1 RPS7 S100A10
S100A11 S100A4 S100A6 SAMD9L SAMHD1 SAR1B SARAF SASH3 SDF2 SDF4 SELL SELPLG SEPTIN9 SESN1 SH2D1A SH3BGRL SHISA5 SIGIRR SIN3B SLA SLC28A2 SLC2A3 SMC4 SMPDL3A SNX18
SNX2 SNX3 SPATA13 SPCS2 SPTAN1 SRGN SRSF5 ST6GAL1 ST8SIA4 STAT1 STING1 STK10 SWAP70 SYTL2 TANK TAP2 TAPBP TBC1D10C TCEAL9 TCP11L2 TGFBR1 TIAM1 TLR1 TMEM64 TMSB10
TMSB4X TNFRSF13B TNFRSF18 TNFRSF1B TNFRSF4 TNFRSF9 TNIP1 TPM4 TPR TPT1 TRA TRAF3IP3 TRIM59 TSPAN13 TVP23B TXNIP UBALD2 UBE2H UBL3 UBXN1 UPF3B VAMP8 VASP VCP VIM
VPS28 WDR82 WNK1 XPO6
